Organism: Homo sapiens
Source: Harmonizome dataset Tahoe Therapeutics Tahoe 100M Perturbation Atlas
Set type: drug perturbation
Association: gene-drug perturbation associations by differential expression of gene following drug perturbation
Measurement: gene expression by RNA-seq

Increased expression (100):
- ZNF608 (zinc finger protein 608)
- JMJD1C (jumonji domain containing 1C)
- VCL (vinculin)
- COL5A2 (collagen type V alpha 2 chain)
- VMP1 (vacuole membrane protein 1)
- CELF2 (CUGBP Elav-like family member 2)
- DST (dystonin)
- SLIT2 (slit guidance ligand 2)
- STAT1 (signal transducer and activator of transcription 1)
- HNRNPA2B1 (heterogeneous nuclear ribonucleoprotein A2/B1)
- CAPZB (capping actin protein of muscle Z-line subunit beta)
- NR4A3 (nuclear receptor subfamily 4 group A member 3)
- SMYD3 (SET and MYND domain containing 3)
- MED13 (mediator complex subunit 13)
- SIPA1L1 (signal induced proliferation associated 1 like 1)
- USP9X (ubiquitin specific peptidase 9 X-linked)
- ZFAND3 (zinc finger AN1-type containing 3)
- TENM3 (teneurin transmembrane protein 3)
- DENND5A (DENN domain containing 5A)
- GAPDH (glyceraldehyde-3-phosphate dehydrogenase)
- PDE4D (phosphodiesterase 4D)
- HNRNPH1 (heterogeneous nuclear ribonucleoprotein H1)
- CABIN1 (calcineurin binding protein 1)
- SOX5 (SRY-box transcription factor 5)
- EXT1 (exostosin glycosyltransferase 1)
- NFAT5 (nuclear factor of activated T cells 5)
- RPS21 (ribosomal protein S21)
- HSP90AA1 (heat shock protein 90 alpha family class A member 1)
- APLP2 (amyloid beta precursor like protein 2)
- NALF1 (NALCN channel auxiliary factor 1)
- TMSB10 (thymosin beta 10)
- ZSWIM6 (zinc finger SWIM-type containing 6)
- DSCAM (DS cell adhesion molecule)
- ARIH1 (ariadne RBR E3 ubiquitin protein ligase 1)
- ANKRD17 (ankyrin repeat domain 17)
- EIF4G3 (eukaryotic translation initiation factor 4 gamma 3)
- SIK3 (SIK family kinase 3)
- KMT2C (lysine methyltransferase 2C)
- SPTAN1 (spectrin alpha, non-erythrocytic 1)
- CTNND1 (catenin delta 1)
- NAP1L1 (nucleosome assembly protein 1 like 1)
- BNC2 (basonuclin zinc finger protein 2)
- SPTBN1 (spectrin beta, non-erythrocytic 1)
- TBL1X (transducin beta like 1 X-linked)
- SFPQ (splicing factor proline and glutamine rich)
- PABPC1 (poly(A) binding protein cytoplasmic 1)
- EEF1A1 (eukaryotic translation elongation factor 1 alpha 1)
- NUCKS1 (nuclear casein kinase and cyclin dependent kinase substrate 1)
- AUTS2 (activator of transcription and developmental regulator AUTS2)
- HDAC4 (histone deacetylase 4)
- MLIP (muscular LMNA interacting protein)
- PHLPP1 (PH domain and leucine rich repeat protein phosphatase 1)
- MACF1 (microtubule actin crosslinking factor 1)
- DOCK3 (dedicator of cytokinesis 3)
- ZNF644 (zinc finger protein 644)
- PRRC2B (proline rich coiled-coil 2B)
- HUWE1 (HECT, UBA and WWE domain containing E3 ubiquitin protein ligase 1)
- SYNE2 (spectrin repeat containing nuclear envelope protein 2)
- UBAP2 (ubiquitin associated protein 2)
- FUS (FUS DNA/RNA binding protein)
- EEF1G (eukaryotic translation elongation factor 1 gamma)
- NFIB (nuclear factor I B)
- RPL3 (ribosomal protein L3)
- CUX1 (cut like homeobox 1)
- WLS (Wnt ligand secretion mediator)
- AGAP1 (ArfGAP with GTPase domain, ankyrin repeat and PH domain 1)
- PMEPA1 (prostate transmembrane protein, androgen induced 1)
- RPS12 (ribosomal protein S12)
- USP34 (ubiquitin specific peptidase 34)
- DYRK1A (dual specificity tyrosine phosphorylation regulated kinase 1A)
- BTBD9 (BTB domain containing 9)
- SSH2 (slingshot protein phosphatase 2)
- PDE7A (phosphodiesterase 7A)
- ANKRD11 (ankyrin repeat domain 11)
- CACNB4 (calcium voltage-gated channel auxiliary subunit beta 4)
- DDX5 (DEAD-box helicase 5)
- WDR1 (WD repeat domain 1)
- SMAD6 (SMAD family member 6)
- RPS6 (ribosomal protein S6)
- PCNX4 (pecanex 4)
- UBR4 (ubiquitin protein ligase E3 component n-recognin 4)
- ARFGEF3 (ARFGEF family member 3)
- KDM6A (lysine demethylase 6A)
- INTS6 (integrator complex subunit 6)
- SNX14 (sorting nexin 14)
- RCC1 (regulator of chromosome condensation 1)
- SYNCRIP (synaptotagmin binding cytoplasmic RNA interacting protein)
- SETX (senataxin)
- LCOR (ligand dependent nuclear receptor corepressor)
- HSPA8 (heat shock protein family A (Hsp70) member 8)
- PARD3B (par-3 family cell polarity regulator beta)
- KLF7 (KLF transcription factor 7)
- PHF3 (PHD finger protein 3)
- EXOC6B (exocyst complex component 6B)
- FAM193A (family with sequence similarity 193 member A)
- DNAJB6 (DnaJ heat shock protein family (Hsp40) member B6)
- SRSF4 (serine and arginine rich splicing factor 4)
- RPL35 (ribosomal protein L35)
- ANKS1B (ankyrin repeat and sterile alpha motif domain containing 1B)
- LARGE1 (LARGE xylosyl- and glucuronyltransferase 1)

Decreased expression (100):
- NPAS3 (neuronal PAS domain protein 3)
- SCD (stearoyl-CoA desaturase)
- RAD51B (RAD51 paralog B)
- NR5A2 (nuclear receptor subfamily 5 group A member 2)
- ALDH7A1 (aldehyde dehydrogenase 7 family member A1)
- GBE1 (1,4-alpha-glucan branching enzyme 1)
- ERBB4 (erb-b2 receptor tyrosine kinase 4)
- CADM2 (cell adhesion molecule 2)
- PTMA (prothymosin alpha)
- CTNNA3 (catenin alpha 3)
- KTN1 (kinectin 1)
- KPNB1 (karyopherin subunit beta 1)
- ZNF292 (zinc finger protein 292)
- ZFP36L1 (ZFP36 like 1 zinc finger CCCH-type)
- HSPD1 (heat shock protein family D (Hsp60) member 1)
- SLC2A3 (solute carrier family 2 member 3)
- OSBPL10 (oxysterol binding protein like 10)
- NOP58 (NOP58 ribonucleoprotein)
- GJA1 (gap junction protein alpha 1)
- RFX7 (regulatory factor X7)
- CTNNA2 (catenin alpha 2)
- HMGA1 (high mobility group AT-hook 1)
- LDHA (lactate dehydrogenase A)
- ZFP64 (ZFP64 zinc finger protein)
- NAMPT (nicotinamide phosphoribosyltransferase)
- SLF1 (SMC5/6 complex localization factor 1)
- RLF (RLF zinc finger)
- PDIA3 (protein disulfide isomerase family A member 3)
- VDAC1 (voltage dependent anion channel 1)
- PRKRIP1 (PRKR interacting protein 1)
- LARS1 (leucyl-tRNA synthetase 1)
- KDM1A (lysine demethylase 1A)
- ADAM10 (ADAM metallopeptidase domain 10)
- AKAP10 (A-kinase anchoring protein 10)
- TAF1D (TATA-box binding protein associated factor, RNA polymerase I subunit D)
- SINHCAF (SIN3-HDAC complex associated factor)
- KDM5B (lysine demethylase 5B)
- FNBP1L (formin binding protein 1 like)
- CCT4 (chaperonin containing TCP1 subunit 4)
- DDX17 (DEAD-box helicase 17)
- THOC2 (THO complex subunit 2)
- ACACA (acetyl-CoA carboxylase alpha)
- KHDRBS1 (KH RNA binding domain containing, signal transduction associated 1)
- RAP1B (RAP1B, member of RAS oncogene family)
- PA2G4 (proliferation-associated 2G4)
- PGAP1 (post-GPI attachment to proteins inositol deacylase 1)
- RPL35A (ribosomal protein L35a)
- WDR45B (WD repeat domain 45B)
- POM121C (POM121 transmembrane nucleoporin C)
- SOX2 (SRY-box transcription factor 2)
- USP28 (ubiquitin specific peptidase 28)
- NUDT3 (nudix hydrolase 3)
- GNPDA1 (glucosamine-6-phosphate deaminase 1)
- CNOT2 (CCR4-NOT transcription complex subunit 2)
- MXI1 (MAX interactor 1, dimerization protein)
- PTCH1 (patched 1)
- P4HA1 (prolyl 4-hydroxylase subunit alpha 1)
- TMEM14B (transmembrane protein 14B)
- INSIG2 (insulin induced gene 2)
- ZBTB20 (zinc finger and BTB domain containing 20)
- RBM25 (RNA binding motif protein 25)
- MTDH (metadherin)
- ESF1 (ESF1 nucleolar pre-rRNA processing protein)
- PARD6B (par-6 family cell polarity regulator beta)
- NEDD4 (NEDD4 E3 ubiquitin protein ligase)
- SNX3 (sorting nexin 3)
- TOM1L2 (target of myb1 like 2 membrane trafficking protein)
- LPIN2 (lipin 2)
- QSER1 (glutamine and serine rich 1)
- AFG2A (AAA ATPase AFG2A)
- CHD9 (chromodomain helicase DNA binding protein 9)
- IMMP2L (inner mitochondrial membrane peptidase subunit 2)
- HSPA5 (heat shock protein family A (Hsp70) member 5)
- PUS7 (pseudouridine synthase 7)
- TSR1 (TSR1 ribosome maturation factor)
- PAWR (pro-apoptotic WT1 regulator)
- SEMA3C (semaphorin 3C)
- SREBF2 (sterol regulatory element binding transcription factor 2)
- REEP3 (receptor accessory protein 3)
- TMEM123 (transmembrane protein 123)
- ANP32B (acidic nuclear phosphoprotein 32 family member B)
- PCDHB11 (protocadherin beta 11)
- PAQR7 (progestin and adipoQ receptor family member 7)
- NOLC1 (nucleolar and coiled-body phosphoprotein 1)
- SEC63 (SEC63 protein translocation regulator)
- ESCO1 (establishment of sister chromatid cohesion N-acetyltransferase 1)
- DARS1 (aspartyl-tRNA synthetase 1)
- EPRS1 (glutamyl-prolyl-tRNA synthetase 1)
- ADAM9 (ADAM metallopeptidase domain 9)
- WDR75 (WD repeat domain 75)
- USO1 (USO1 vesicle transport factor)
- PFKFB4 (6-phosphofructo-2-kinase/fructose-2,6-biphosphatase 4)
- SERBP1 (SERPINE1 mRNA binding protein 1)
- SERPINA2 (serpin family A member 2 (gene/pseudogene))
- PRKX (protein kinase cAMP-dependent X-linked catalytic subunit)
- OSTM1 (osteoclastogenesis associated transmembrane protein 1)
- EHBP1 (EH domain binding protein 1)
- GRID2 (glutamate ionotropic receptor delta type subunit 2)
- CFAP97 (cilia and flagella associated protein 97)
- EFNA5 (ephrin A5)

Set: Anethole trithione_C-33 A
Anethole trithione perturbation in C-33 A cell line (Tahoe Therapeutics)
